Organism: Homo sapiens
Source: Harmonizome dataset Tahoe Therapeutics Tahoe 100M Perturbation Atlas
Set type: drug perturbation
Association: gene-drug perturbation associations by differential expression of gene following drug perturbation
Measurement: gene expression by RNA-seq

Increased expression (100):
ZSWIM6, SAMD4A, TSC22D2, RPL35A, VCL, LIMCH1, TRIO, SMURF2, LMO7, CTBP2, TTC3, DSCAM, ALCAM, AKAP13, GOLGB1, ERRFI1, EFNA5, SCFD1, DCBLD2, FNIP1, RCOR1, SETD5, AKAP9, RABGEF1, RUNX1,
SLC5A3, ASH1L, TNFRSF10B, ERBIN, CD109, DLC1, SEC31A, MRPS6, PPP6R3, PTPN14, ARIH1, NCEH1, UBAP1, ITGA3, MDM2, MYO1E, ANKRD17, ABTB2, CD55, MYO6, PDLIM5, CTNND1, ABL2, HNRNPH1, MON2,
TJP1, PRKCA, ANKHD1, GRB10, PTK2, RNF19A, ATP11A, PRAG1, RBM25, NRIP1, MCL1, NIPBL, ARHGAP29, PPARD, PUM2, INTS6, TEAD1, PTGES2, NKTR, GOLGA4, KDM6A, DOCK5, KCNQ5, AGAP1, GBE1,
TMEM263, NUFIP2, ACBD3, RPL9, PPP1R13B, ANKRD12, NUP98, BIRC6, WWTR1, LCORL, NABP1, GLCCI1, GPATCH8, FBXO34, RNF145, ERN1, COPA, SP3, KMT2C, FBXO11, MBNL1, CCNY, BCAR3, PTEN, KMT2E

Decreased expression (100):
HSPA5, ERO1A, UBC, TMSB10, HSP90B1, GAPDH, POTEF, S100A6, YWHAZ, HSP90AB1, TMSB4X, FN1, LAMB3, BHLHE40, ITGA2, HSP90AA1, PARP14, STAT1, G0S2, CALR, LPP, NAMPT, KRT7, IFI6, CTNNB1,
CANX, MT2A, IFI16, PGK1, IFI27, MAP1B, UBA6, NUCKS1, HIF1A, S100A10, DDX60, MX1, FBXO32, IFITM1, SOX4, NPM1, SERPINB1, LY6E, DDX60L, FTH1, OAS3, LAMC2, ISG15, HNRNPU, ENO1,
HERC5, EPCAM, ELF3, PABPC1, H1-0, HMGA1, FTL, RPL8, GARS1, LOC112694756, IFITM3, ADAM9, ADAR, B4GALT5, TXNRD1, PLSCR1, LDHA, IRF6, HMGB2, IGFBP3, IFIT3, PDIA4, MDK, TPI1, MAP4K5,
FAM162A, TMEM123, BZW1, EIF2AK2, CSTB, ABCA1, RNF213, CTNNA1, DSG2, RPL32, ERC2, GPX4, EIF4G2, SP100, SQSTM1, TPM3, PTPN12, TPM4, CD47, ELL2, HLA-E, COXFA4L3, AHNAK, PCBP2, NPEPPS

Gene set: Filgotinib_NCI-H2347
Filgotinib perturbation in NCI-H2347 cell line (Tahoe Therapeutics)
